Gene set: Down-regulated Proteins In Hippocampus Of 10 Mon HD Q175 Mice Vs Q20 PXD005538
Species: Mus musculus
Database: Enrichr library HDSigDB Mouse 2021
Set type: gene signatures collected for Huntington's disease research
Resource: https://www.hdinhd.org/

Genes (31):
Stxbp6, Erc2, Dnajb1, Rasgrp1, Hspa1a, Rgs12, Prrt3, Ankrd63, Phf14, Plekha2, Homer3, Cnksr2, Zfp957, Ppp1r1b, Htt, Cracdl, Sema7a, Itpka, Arhgef17, Wfs1, Kctd4, Adam11, Mlf2, Smad3, Grin2a,
Cryab, Scn4b, Lzts3, Camkk1, Rph3a, Prkcb
